# BRD-K56653679_-666_PC3_6.0_h_10.0_um

Organism: Homo sapiens
Source: Harmonizome dataset LINCS L1000 CMAP Signatures of Differentially Expressed Genes for Small Molecules
Set type: small molecule perturbation
Association: gene-small molecule associations by differential expression of gene following small molecule perturbation
Measurement: gene expression by L1000 assay

Increased expression (49):
1060P11.3, ABCG2, AQP1, ATF3, BAMBI, CD163, CDC25A, CDKN1A, CRIP2, DAB2, DDIT4, DEPTOR, DNAJB1, DNAJB4, DNAJB9, DUSP1, EDNRB, FOS, GABARAPL1, GAGE3, H1-2, HERPUD1, HLA-DQA1, HLA-DQB1, HMOX1,
HSPA6, HSPB1, HSPH1, IER5, IFI30, IGHM, IGKV4-1, KLF4, LMO4, MAFB, NEAT1, PCDH9, PDK4, PLBD1, PPP1R15A, PPP1R3C, S100A10, SDC2, SERPING1, TMT1A, TUSC3, TWIST1, XBP1, ZNF331

Decreased expression (35):
ADCY9, AREG, ATP6V0E1, CANT1, CAV1, CCL20, CCNA2, CD44, CPNE3, CRYBG1, CXCL1, DUSP4, GALNT7, GPRC5A, IER3, ITPR1, KLHL9, LGALS3BP, MAGED1, MAP1B, MBP, MYC, NFKBIA, NRIP1, NRN1,
OPHN1, RAB38, SPARC, SRPX, STOM, STXBP2, SYNJ2, TMEM45A, TNFAIP8, TXLNA
